Gene set: CPC008 HEPG2 6H-ncgc00182393-01-10.0
Species: Homo sapiens
Database: Enrichr library LINCS L1000 Chem Pert
Set type: genes differentially expressed after treatment with a drug or compound
Resource: https://clue.io/

Up-regulated or higher (88):
PTK2B, SH3BP5, PLCB3, ASRGL1, ATP2B3, GPR107, CCL25, CASP6, PRCP, MELK, ANXA2P1, IGHM, DYSF, AKAP8L, ITGA4, ELF5, AURKA, CD44, C11orf71, HOMER2, JPT2, HSP90B1, CHAF1B, ANXA2P2, KHSRP,
ATRX, CACNG5, MAGOHB, SLC29A1, VWA7, TBC1D1, RAB3GAP1, BCLAF1, KIRREL1, LAP3, NR0B1, FN1, FOXC2, ERG, AMDHD2, HSPH1, CEP97, G6PC2, KIF5C, OR10H2, NCKAP1, C5, HEMK1, FBXL12, JUN,
UBE3B, PIP4K2C, TAF4, AASS, CDH3, NREP, CDC40, BATF, ATP6V1E1, ARL6IP1, NPTX1, AMZ2, GPR22, ADH5, AKAP9, NR0B2, UTP14A, APOE, ZNF586, BSPRY, RITA1, AQP1, DICER1, CHD8, POLG2,
CCDC59, NPHP4, DTNA, BEX4, CEP104, PHGDH, ELAC2, HAVCR1, HNF4G, ACO2, APBB2, UBQLN2, BCR

Down-regulated or lower (54):
ADD3, CALR, DNAJB1, HLA-DRA, DAAM2, FZR1, NRTN, CYP2A6, LSR, EHD1, CDC42BPA, NGRN, GPAA1, GFAP, ASAP3, DCAF6, HBS1L, CCDC33, CTTN, PIK3R4, PTBP2, COPE, ICAM3, FH, CDC14B,
DSP, APOA1, H2BC8, HOOK1, ENPP1, APMAP, AP3S2, AQP1, CES3, CDK6, EPHA3, HSPA1A, ASGR2, CIB2, TMEM230, SPICE1, EGFR, EPAS1, CDKN1C, PAK6, DUSP3, CCDC81, LMF2, BCAT1, NRSN2,
PSME2, EFCAB11, ARID3B, DCAF8
